Organism: Homo sapiens
Source: Harmonizome dataset Tahoe Therapeutics Tahoe 100M Perturbation Atlas
Set type: drug perturbation
Association: gene-drug perturbation associations by differential expression of gene following drug perturbation
Measurement: gene expression by RNA-seq

Increased expression (100):
ERRFI1 AKAP12 FNDC3B SOS1 EHBP1 SPTBN1 ROBO1 ITGA2 DSPP GBE1 APOB PLOD2 SAMD4A ASPH LRMDA GMDS RALGAPA2 ATXN1 DCBLD2 TRIO MAML2 HSP90B1 HIVEP2 RERE GPC6
MAGI2 CANX TXNRD1 FRMD5 NEDD4L PEG3 DST HSP90AB1 ITGA1 DTNA FMNL2 ITGB1 FBF1 ELL2 RNF213 LPP AFDN TF CTNNA1 ABCA1 SESTD1 SLC41A2 PARD3 STAT1 GLS2
NPAS2 MAP4K3 ACSL3 RBM39 EPS8 PCCA MDM2 TNS3 RASGRF2 ZBTB20 HSPD1 VPS54 BIRC6 TTC28 ADGRG6 SOX5 ARHGAP21 NHSL1 PTP4A1 FAT1 SLC23A1 FAM135A AGAP1 MACF1 UBR4
ARL5B ZFAND3 UACA ANO6 HS2ST1 ACSL4 PLEKHA1 PUM2 MYO1B RUNX1 GRB10 GK TBC1D8 PHF3 SDC4 CNKSR3 JMJD1C PLXDC2 RAI14 LPIN2 KDM3A ATP10A INSIG2 ARHGAP5 EXT1

Decreased expression (100):
- SERPINA1 (serpin family A member 1)
- MT2A (metallothionein 2A)
- C3 (complement C3)
- SERPINE1 (serpin family E member 1)
- GAPDH (glyceraldehyde-3-phosphate dehydrogenase)
- APOA2 (apolipoprotein A2)
- SERPINA3 (serpin family A member 3)
- RPS6 (ribosomal protein S6)
- IGF2 (insulin like growth factor 2)
- TIMP1 (TIMP metallopeptidase inhibitor 1)
- RPL37A (ribosomal protein L37a)
- FTL (ferritin light chain)
- RPS12 (ribosomal protein S12)
- RPLP1 (ribosomal protein lateral stalk subunit P1)
- RPS19 (ribosomal protein S19)
- RPL35A (ribosomal protein L35a)
- TMSB10 (thymosin beta 10)
- RPS8 (ribosomal protein S8)
- RPL11 (ribosomal protein L11)
- TPT1 (tumor protein, translationally-controlled 1)
- RPL31 (ribosomal protein L31)
- RPS3 (ribosomal protein S3)
- RPL34 (ribosomal protein L34)
- RPL26 (ribosomal protein L26)
- RPS27A (ribosomal protein S27a)
- RPL23 (ribosomal protein L23)
- RPS29 (ribosomal protein S29)
- RPS24 (ribosomal protein S24)
- RPS13 (ribosomal protein S13)
- RPL9 (ribosomal protein L9)
- NKD1 (NKD inhibitor of Wnt signaling pathway 1)
- APOE (apolipoprotein E)
- RPL12 (ribosomal protein L12)
- PTMA (prothymosin alpha)
- RPS14 (ribosomal protein S14)
- APOA1 (apolipoprotein A1)
- RPLP2 (ribosomal protein lateral stalk subunit P2)
- RPL36 (ribosomal protein L36)
- RPS17 (ribosomal protein S17)
- RACK1 (receptor for activated C kinase 1)
- MARCKS (myristoylated alanine rich protein kinase C substrate)
- RPS23 (ribosomal protein S23)
- EGR1 (early growth response 1)
- RPL37 (ribosomal protein L37)
- EIF1 (eukaryotic translation initiation factor 1)
- CAMK2N1 (calcium/calmodulin dependent protein kinase II inhibitor 1)
- RPL5 (ribosomal protein L5)
- RPL28 (ribosomal protein L28)
- RPS10 (ribosomal protein S10)
- RPS15 (ribosomal protein S15)
- RPS27 (ribosomal protein S27)
- RPL17-C18orf32 (RPL17-C18orf32 readthrough)
- CST3 (cystatin C)
- HLA-A (major histocompatibility complex, class I, A)
- BCL2L1 (BCL2 like 1)
- RPL7A (ribosomal protein L7a)
- RPL32 (ribosomal protein L32)
- GNAS (GNAS complex locus)
- RPL35 (ribosomal protein L35)
- HMGA1 (high mobility group AT-hook 1)
- CYB5R3 (cytochrome b5 reductase 3)
- RPS21 (ribosomal protein S21)
- ITPR2 (inositol 1,4,5-trisphosphate receptor type 2)
- ACTG1 (actin gamma 1)
- RPS16 (ribosomal protein S16)
- RPS5 (ribosomal protein S5)
- RPS11 (ribosomal protein S11)
- GDF15 (growth differentiation factor 15)
- AHSG (alpha 2-HS glycoprotein)
- VCL (vinculin)
- VIM (vimentin)
- NDRG1 (N-myc downstream regulated 1)
- S100A9 (S100 calcium binding protein A9)
- ACTN4 (actinin alpha 4)
- RPL38 (ribosomal protein L38)
- RPS25 (ribosomal protein S25)
- RPL36A (ribosomal protein L36a)
- S100P (S100 calcium binding protein P)
- RPL13A (ribosomal protein L13a)
- RPL30 (ribosomal protein L30)
- IFITM1 (interferon induced transmembrane protein 1)
- EIF2S2 (eukaryotic translation initiation factor 2 subunit beta)
- ISG15 (ISG15 ubiquitin like modifier)
- UQCRB (ubiquinol-cytochrome c reductase binding protein)
- RPL19 (ribosomal protein L19)
- RPL18 (ribosomal protein L18)
- ID2 (inhibitor of DNA binding 2)
- ATP5F1E (ATP synthase F1 subunit epsilon)
- B2M (beta-2-microglobulin)
- VEGFA (vascular endothelial growth factor A)
- RPLP0 (ribosomal protein lateral stalk subunit P0)
- RPS20 (ribosomal protein S20)
- RPL8 (ribosomal protein L8)
- GCC2 (GRIP and coiled-coil domain containing 2)
- ANKRD1 (ankyrin repeat domain 1)
- COX4I1 (cytochrome c oxidase subunit 4I1)
- KTN1 (kinectin 1)
- IFI6 (interferon alpha inducible protein 6)
- TGFBI (transforming growth factor beta induced)
- LCN2 (lipocalin 2)

Set: Menadione_HepG2/C3A
Menadione perturbation in HepG2/C3A cell line (Tahoe Therapeutics)
